Gene set: EBNA1BP2
Organism: Homo sapiens
Source: Enrichr library LINCS L1000 CRISPR KO Consensus Sigs
Set type: genes differentially expressed after knockdown, knockout, mutation or overexpression of the named gene
Resource: https://maayanlab.cloud/sigcom-lincs/#/Download

Up-regulated or higher (244):
ABAT ABCA1 ABCA8 ABCB1 ACADVL ACKR3 ACTA1 ACTB ADAM10 ADAM28 ADAMDEC1 ADH1B ADM AKR1B10 AKR1C3 ALB ALDH1A1 ANKRD10 AP1S2 APOA1 APOA2 APOB APOC3 ARFIP2 ARGLU1
ARMCX1 ASPH ASPN ATP1A2 BBX BCHE BCL2 BEX1 BEX3 BMP2 BTBD3 CA2 CA3 CADM1 CAND2 CCL8 CCNG1 CD14 CD163 CD164 CD1D CD200 CD69 CDA CDC20
CEACAM1 CHMP2B CKM CNOT7 COL4A5 COLEC12 COX17 COX6A2 COX7C CP CPE CPVL CRABP1 CSDE1 CSF3R CSRP3 CXCL11 CXCL9 CXCR4 DAPK1 DENND5A DHRS2 DLK1 DNAJA3 DPYSL3
DST EEF1A2 ELP1 ENPP1 ERAP2 FABP4 FADS2 FAM120A FAM162A FBXO21 FGF9 FGL2 FNDC3B FOSB FZD6 GAMT GAS1 GATM GBP1 GCH1 GINS1 GNA13 GPC3 GPR37 GPR88
GPX3 GSTA1 HSD17B2 IDO1 IFRD2 IMPA2 INSM1 IQGAP2 KCNN2 KHDRBS3 KLF9 KLHL41 KRT8 LGALS3BP LXN LYN MAN2A1 MAP7 MATN2 MB MBP MEIS2 MERTK MFAP5 MGP
MN1 MPDZ MPPED2 MRPS28 MS4A4A MS4A6A MSL1 MSX1 MTA1 MTDH MTMR11 MTUS1 MYBPC2 MYH10 MYH2 MYL2 MYO6 MYOT NANOG NDUFB4 NDUFC1 NFATC1 NFKBIA NIPA2 NNT
NPY NRCAM NUCKS1 P2RX4 PAX6 PDGFA PDLIM5 PEG3 PHACTR2 PIEZO2 PIGP PIN1 PJA2 PKP2 PLA2G2A PLN PLOD2 PLP1 PLXNC1 PNISR PNMA2 PRDX2 PRMT2 PROM1 PRR7
RAB27A RAD23A RBP1 REEP1 REV3L RNF130 RPS4Y1 RPS6KA5 S100A8 SACS SCAMP1 SCG2 SCG5 SCGB2A1 SELENOP SELENOT SLC14A1 SLC16A1 SLC26A2 SLC2A10 SLC37A4 SLC39A14 SLN SNCA SNTB1
SOX11 SOX17 SPIN1 SREBF1 SRSF1 SRSF5 ST3GAL6 TAGLN TCEAL2 TF TFDP1 TFF1 TIA1 TIMM22 TIMP3 TLE4 TMEM14A TMEM260 TNFAIP6 TNNC1 TNNI1 TNNI2 TNNT1 TOR1A TRAM1
TRPC1 TSC22D2 TSPYL4 TTN TYMS U2AF1 UGT2A3 USP22 VAT1 VCAM1 VLDLR VOPP1 VSIG4 WDR7 WSB1 ZBTB38 ZNF512B ZNF587 ZNF706

Down-regulated or lower (247):
ACKR1, ACP5, ACTA2, ADIRF, AKAP12, ALDH5A1, ALOX5, APOD, AQP3, AQP9, ARL4A, ASS1, ATF7IP, ATOX1, BBOX1, BIRC3, BTG3, BUD31, C2CD2, CAST, CAV2, CCL17, CCL22, CCL5, CCND2,
CD27, CD52, CD79A, CDCA4, CEMIP, CENPU, CEP57, CETN2, CHN1, CIAO3, CLDN8, CLIC3, CMPK1, CNOT4, COG2, COL6A3, COXFA4, CPOX, CRYBG1, CRYM, CST6, CSTA, CTBP2, CTSK, CTSW,
CXCL1, CXCL2, CXCL5, CXCL8, CYP1B1, CYP4B1, CYP51A1, DAXX, DDAH1, DEFB1, DEGS1, DLG5, DPEP1, DRG1, EBNA1BP2, EGFL6, EIF2AK1, ELF3, ELK3, EMP1, ENTPD1, FABP5, FAM50B, FGFR3, FKBP9,
FOLR1, FOXJ3, FTO, GALC, GGCT, GLB1L2, GNG11, GPR137B, GPRC5A, HEBP1, HERC5, HERC6, HK2, HLA-DQA1, HLA-DRA, HOPX, HSPA1A, HSPA4, HTRA1, ID4, IER5, IFI27, IFI44, IFIT1, IFIT2,
IFIT3, IFITM1, IGFBP2, IGFBP4, IGLL1, IL17RB, IL1R1, IL7R, IRF7, ISG15, JCHAIN, JPT1, KCNJ16, KLK10, KLK11, KLRB1, KRT1, KRT13, KRT14, KRT15, KRT5, LAMP3, LBH, LCN2, LGALS3,
LMO4, LRRN3, LTBP2, LY75, MAGEA3, MAGEB2, MALL, MAMLD1, MAOA, MCUR1, MET, MID1, MIOS, MME, MRE11, MSMB, MT1X, MX1, MYO1B, NCKAP1, NEFH, NELL2, NFATC3, NLRP2, NPRL2,
NRIP3, NT5E, NUDT4, NUSAP1, ODC1, OFD1, OLFM4, ORC5, OSBPL3, PAMR1, PAPSS2, PDGFC, PDGFRA, PDZK1IP1, PEA15, PERP, PHF20, PHTF2, PI3, PIK3CA, PKP1, PLAAT4, PLBD1, PLPPR1, PNOC,
POLR1D, PPP3CA, PRPF4, PTGDS, PTGES, PTPN4, PTX3, PUDP, PVALB, RAB11FIP2, RAB13, RAB9A, RAMP1, RAP2C, RASGRP1, RASL11B, RBM3, RCBTB2, RFTN1, RGS10, RHCG, RPA2, RRM2, RUNX3, S100A11,
SCEL, SCUBE2, SEMA5A, SERPINH1, SERTAD2, SF3A2, SLC17A7, SLC1A1, SLC27A3, SLC34A2, SMYD2, SNAP25, SORD, SPINK5, SPR, SRD5A1, SSBP2, STC1, STEAP1, SYBU, TACC2, TACSTD2, TAPBP, TCIM, TCL1A,
TFPI2, TGFBI, TGM2, THY1, TM9SF3, TMEM243, TNS1, TOB1, TPSB2, TRAPPC2, TRAPPC3, TRIM29, TRIM8, TSPAN1, TUBB6, TWF1, UTP11, WFDC1, WFDC2, ZFP36L1, ZNF185, ZNF239
